Organism: Mus musculus (genes given as human orthologs)
Source: ChEA3 benchmark signatures
Content: genes that go up after a single transcription factor is knocked out, knocked down or overexpressed (GEO study)

Genes (355):
HS6ST1, CIDEA, SELENON, ASB9, PEG3, GYG1, NR1I4, TEAD1, PHACTR1, CDC42EP1, FAM43A, ZDHHC2, ID4, CREG1, PDZRN3, CPEB2, COL5A2, ZMYND8, ANXA1, TFAP2C, RBP1, HACD1, SPARC, GBP2, IL10RB,
TPM1, PMP22, CDX2, KRT18, S100A6, TM6SF1, ACTA1, WNT6, TNNT3, PSAP, AMOTL2, MORC4, TMEM9B, PRICKLE1, P4HA2, TSPAN12, CRIM1, SOX21, ALCAM, KLF6, TUBB6, MYL9, CHPT1, PTH1R, CKB,
SELENOS, FBXO21, COL4A1, ARAP2, CALCOCO2, THBS1, STARD10, CCDC25, MYH7, SLC22A23, SMYD2, PLIN2, NEAT1, TPBG, FBP2, SFMBT2, TINAGL1, ITGA6, ID2, LCLAT1, PROCR, SLC30A1, PYGL, FABP3, ST8SIA1,
CXCL16, SLC27A3, BHMT, RNF103, TAF7L, RBMS1, IRX3, CLN6, CLDN4, PERP, ATF3, APCDD1, TAGLN, PHLDB2, LRRC8C, CCN1, IRS2, SERPINE2, RELL1, GPC3, HMGA2, F3, FGG, SGCE, PTGR1,
EIF4G3, SH3GLB1, MT2A, DLL3, EOMES, RASD1, ESX1, MEP1B, SPECC1, TMPRSS2, ANXA3, DSC2, SERPING1, GATA3, CPD, FHL1, AK4, SFSWAP, NRIP1, PRSS23, CALD1, LRP2, PRSS8, GATA6, SH3BP5,
STARD8, COL11A1, PKDCC, LXN, KIF21A, ELOVL1, VAMP8, SCT, RAI1, IGF2, CLDN7, JUN, ITGB5, RDH10, ANXA5, LIX1, TOR1AIP1, TMEM163, MOGAT2, FARP1, SERPINH1, CTSD, TRIO, CSRP1, GSN,
DNER, TMEM37, SLC30A2, SLC46A1, PARP4, PLPP3, GPC1, SNX9, SAMD4A, CITED1, PHLDA3, FLNB, PTGS2, TSHZ1, B2M, TDRD7, EFNB2, CHDH, BMP2, CYP7B1, CYP26A1, SLC43A3, EFNB3, SERPINE1, CYP1A1,
GAL, SNHG11, CCN2, SLC25A20, TACSTD2, COL1A2, SCAP, RCBTB2, NRK, DSP, IGF2R, PHC2, MSX2, RBM39, GPX8, CMTM8, FHL2, ACTA2, DMKN, CDA, PNLIPRP2, SLC2A3, TSPAN9, HOXB13, HMOX1,
PLAC1, LGALS1, KRT19, GPRC5C, NFKBIZ, TLR2, KRT8, NRP2, SSBP3, BMP8B, WLS, TNNC1, PHLDA1, ST3GAL5, FGFBP1, FAM13B, CLCN5, SLC25A24, CEBPB, CAPN2, HIP1, HJURP, GRAMD1A, MGAT4B, UNC5B,
NMB, GADD45G, SMAD6, LCP1, MARVELD2, VNN1, CDCP1, DBNDD2, SMPD1, RHOU, HMGB3, MALAT1, P2RX4, ARL4C, OVGP1, CEP350, CBX4, MT1A, ACSL4, ADAM9, RFLNB, SLC40A1, PLAT, BPNT2, MED12L,
CNN2, ACTC1, CMTM3, FGFR1, PTPRZ1, PAM, NCMAP, DYNLT3, PARM1, H4C2, BHMT2, MYH9, MBNL3, MFGE8, HBEGF, CDH2, H19, ARHGAP21, HOXC8, ETS1, PPARG, CBLN1, KLHL13, TFPI, SNX14,
LIMCH1, FRZB, FGFR2, CLU, ANKRD44, MYO5B, TGFB2, COL4A2, KLF7, TNNT1, ITIH5, TMEM245, AKAP9, CXCL10, PARVA, DKKL1, PDLIM2, NPPB, CYP1B1, FLNC, TUSC3, PLAUR, SNORD47, ERRFI1, ID3,
MEIS1, TNFRSF12A, SLC2A1, CTSB, RGCC, AMFR, RHOB, FABP5, DMGDH, PLK2, PODXL, SLC16A6, KRT7, PEG10, TBC1D8, CREB3, DUSP9, WNT5A, PLET1, REEP3, BBX, CRYAB, GALNT1, TMED3, TAX1BP3,
GADD45B, PTPN9, CLDN3, LPP, MAN2A1, GJB5, SDC4, GOLM1, FLVCR2, TMEM51, RNF128, PATJ, CERS2, SLC30A4, CDKN1C, RALGDS, NEFM, SLC6A14, AQP3, GJB3, CHST11, H1-2, SPATS2L, EPS8L2, SERPINB9,
MAGT1, TPM4, DKK1, REEP5, PDPN

Experiment: POU5F1 KD MOUSE GSE56853 CREEDSID GENE 1336 UP
